Organism: Homo sapiens
Source: Harmonizome dataset Tahoe Therapeutics Tahoe 100M Perturbation Atlas
Set type: drug perturbation
Association: gene-drug perturbation associations by differential expression of gene following drug perturbation
Measurement: gene expression by RNA-seq

Increased expression (100):
- EXT1 (exostosin glycosyltransferase 1)
- PABPC1 (poly(A) binding protein cytoplasmic 1)
- HSP90B1 (heat shock protein 90 beta family member 1)
- HSP90AB1 (heat shock protein 90 alpha family class B member 1)
- HSPA5 (heat shock protein family A (Hsp70) member 5)
- HSP90AA1 (heat shock protein 90 alpha family class A member 1)
- NPM1 (nucleophosmin 1)
- ZSWIM6 (zinc finger SWIM-type containing 6)
- SQSTM1 (sequestosome 1)
- MYH9 (myosin heavy chain 9)
- ABTB2 (ankyrin repeat and BTB domain containing 2)
- HNRNPA2B1 (heterogeneous nuclear ribonucleoprotein A2/B1)
- TXNRD1 (thioredoxin reductase 1)
- TRIO (trio Rho guanine nucleotide exchange factor)
- APLP2 (amyloid beta precursor like protein 2)
- EEF2 (eukaryotic translation elongation factor 2)
- DSPP (dentin sialophosphoprotein)
- LAMC2 (laminin subunit gamma 2)
- YWHAZ (tyrosine 3-monooxygenase/tryptophan 5-monooxygenase activation protein zeta)
- HSPA8 (heat shock protein family A (Hsp70) member 8)
- CANX (calnexin)
- ABL2 (ABL proto-oncogene 2, non-receptor tyrosine kinase)
- EEF1A1 (eukaryotic translation elongation factor 1 alpha 1)
- ENO1 (enolase 1)
- ARIH1 (ariadne RBR E3 ubiquitin protein ligase 1)
- HNRNPA1 (heterogeneous nuclear ribonucleoprotein A1)
- SMAD3 (SMAD family member 3)
- PPP1R15A (protein phosphatase 1 regulatory subunit 15A)
- CALR (calreticulin)
- ELL2 (elongation factor for RNA polymerase II 2)
- HIVEP2 (HIVEP zinc finger 2)
- SPTBN1 (spectrin beta, non-erythrocytic 1)
- CTNNA1 (catenin alpha 1)
- NFKB1 (nuclear factor kappa B subunit 1)
- PLEC (plectin)
- STAT1 (signal transducer and activator of transcription 1)
- HNRNPC (heterogeneous nuclear ribonucleoprotein C)
- NR3C2 (nuclear receptor subfamily 3 group C member 2)
- ALCAM (activated leukocyte cell adhesion molecule)
- TJP1 (tight junction protein 1)
- MYO6 (myosin VI)
- CD109 (CD109 molecule)
- PCBP2 (poly(rC) binding protein 2)
- FNDC3B (fibronectin type III domain containing 3B)
- DST (dystonin)
- PARP14 (poly(ADP-ribose) polymerase family member 14)
- PRRC2C (proline rich coiled-coil 2C)
- TIPARP (TCDD inducible poly(ADP-ribose) polymerase)
- FHIP1A (FHF complex subunit HOOK interacting protein 1A)
- TPM3 (tropomyosin 3)
- NEDD4L (NEDD4 like E3 ubiquitin protein ligase)
- FHIT (fragile histidine triad diadenosine triphosphatase)
- SPTAN1 (spectrin alpha, non-erythrocytic 1)
- USP9X (ubiquitin specific peptidase 9 X-linked)
- AFF4 (ALF transcription elongation factor 4)
- MYO5B (myosin VB)
- MYOF (myoferlin)
- MYO10 (myosin X)
- PKM (pyruvate kinase M1/2)
- APP (amyloid beta precursor protein)
- EZR (ezrin)
- RPL4 (ribosomal protein L4)
- SGMS2 (sphingomyelin synthase 2)
- MCL1 (MCL1 apoptosis regulator, BCL2 family member)
- GOLGB1 (golgin B1)
- RPS12 (ribosomal protein S12)
- MACF1 (microtubule actin crosslinking factor 1)
- AREG (amphiregulin)
- GLS2 (glutaminase 2)
- GRB10 (growth factor receptor bound protein 10)
- TUFT1 (tuftelin 1)
- SPAG9 (sperm associated antigen 9)
- RACK1 (receptor for activated C kinase 1)
- CXCL8 (C-X-C motif chemokine ligand 8)
- CSNK1A1 (casein kinase 1 alpha 1)
- NR3C1 (nuclear receptor subfamily 3 group C member 1)
- ZFAND3 (zinc finger AN1-type containing 3)
- PTK2 (protein tyrosine kinase 2)
- ERBIN (erbb2 interacting protein)
- AKAP13 (A-kinase anchoring protein 13)
- RPS3 (ribosomal protein S3)
- SIPA1L1 (signal induced proliferation associated 1 like 1)
- HUWE1 (HECT, UBA and WWE domain containing E3 ubiquitin protein ligase 1)
- EIF3H (eukaryotic translation initiation factor 3 subunit H)
- UGDH (UDP-glucose 6-dehydrogenase)
- USP53 (ubiquitin specific peptidase 53)
- DYNC1H1 (dynein cytoplasmic 1 heavy chain 1)
- BAZ1A (bromodomain adjacent to zinc finger domain 1A)
- MED13 (mediator complex subunit 13)
- NAP1L1 (nucleosome assembly protein 1 like 1)
- HDAC9 (histone deacetylase 9)
- LHFPL2 (LHFPL tetraspan subfamily member 2)
- PPP1R13B (protein phosphatase 1 regulatory subunit 13B)
- HNRNPH1 (heterogeneous nuclear ribonucleoprotein H1)
- UBE2E2 (ubiquitin conjugating enzyme E2 E2)
- JARID2 (jumonji and AT-rich interaction domain containing 2)
- HSPD1 (heat shock protein family D (Hsp60) member 1)
- ASAP1 (ArfGAP with SH3 domain, ankyrin repeat and PH domain 1)
- SERINC5 (serine incorporator 5)
- YWHAG (tyrosine 3-monooxygenase/tryptophan 5-monooxygenase activation protein gamma)

Decreased expression (100):
GAPDH TMSB10 PTMA ERO1A FTL IGFBP3 NDRG1 S100A6 NPEPPS S100A10 PGK1 LIMCH1 GPRC5A FAM162A LY6E WSB1 TPT1 TM4SF1 GNAS RPL35A CSTB BASP1 MDK SOX4 IFI27
CCND1 SLC5A3 ZFP36L1 HSPB1 FAM3C SACK1A ACTG1 TMEM263 TANC2 RPS19 MT2A HMGA1 TMEM165 RBPJ HLA-B IFI6 CTSD ENO2 IFITM1 F3 IFITM3 SERPINB1 ISG15 RPL8 LMAN1
PPDPF NUCKS1 MRPS6 NPC2 CNOT2 TMEM123 RPS21 ANTXR2 ASPH RPLP2 UBC ARHGAP29 TOP2A S100A11 PLAUR RPS15 G2E3 ITCH RPL34 RPS29 STRN3 ATP5F1B CD2AP KHDRBS1 MYL12A
COXFA4L3 KDM5B GARS1 RRBP1 PFN1 HIF1A TFG RPL36AL SPINT2 AP3B1 UQCRB RPL28 SLC25A36 CRABP2 BCL2L1 WTAP FBXO34 CAPZA1 WFDC2 MXD1 NDFIP1 RPL36 H1-0 S100A9 SH3BGRL3

Gene set: Gemcitabine_NCI-H2347
Gemcitabine perturbation in NCI-H2347 cell line (Tahoe Therapeutics)
